Organism: Homo sapiens
Source: Enrichr library LINCS L1000 Chem Pert
Set type: genes differentially expressed after treatment with a drug or compound
Resource: https://clue.io/

Up-regulated or higher (25):
CD55, SHC1, GSTA4, XIST, IGHD, IKZF1, NR3C1, ENPP2, IFRD2, YME1L1, TRA2A, CLGN, GAS1, SPON1, H1-2, FEZ2, IGHM, MYH10, TBXA2R, FHL1, ROBO1, TNFAIP3, IGLV2-23, PHIP, SFTPC

Down-regulated or lower (29):
FSTL1, CA12, RAD23B, KRT23, ENPP1, CA1, YTHDF1, PNP, FCER1A, GALNT7, LRRC17, REEP5, HBB, NRN1, PLAUR, MARCKSL1, RAB40B, S100A2, TUBA4A, RPS4Y1, BID, LTF, PLAU, FXYD5, PRPF4,
S100A8, CST3, GABRP, NOL3

Set: LJP007 HA1E 24H-HG-14-10-04-1.11
